Genes Up-Regulated In Influence Of TP-10 On Striatal Expression In WT Mice GSE40377
Homo sapiens, Enrichr library HDSigDB Human 2021

Study: GSE40377
Set type: gene signatures collected for Huntington's disease research
Resource: https://www.hdinhd.org/

Genes (32):
AVPI1 CFTR COCH DGAT2 DLK1 FAM43A FNIP1 FREM2 H4C1 H4C11 H4C12 H4C13 H4C14 H4C15 H4C16 H4C2 H4C3 H4C4 H4C5 H4C6 H4C8 H4C9 HS6ST2 LORICRIN NNAT
PDE1C PPP1R2 PPP1R2B PPP1R2P1 SLC7A8 SYT10 WDR17
